Gene list: LJP005 HA1E 24H-geldanamycin-0.12
Species: Homo sapiens
Database: Enrichr library LINCS L1000 Chem Pert
Set type: genes differentially expressed after treatment with a drug or compound
Resource: https://clue.io/

Up-regulated or higher (48):
ATF5 SPINT2 COL2A1 ASCL1 ACTC1 FGFR3 PTPRN2 SOX4 COBL UBE2S PROM1 AURKA GATM CA2 MUC5B ADD3 JADE2 TPSB2 NTRK2 SPR APLP2 BCL2A1 LY75 KRT7 HSP90AB1
DNAJB6 PLPP3 ICAM1 HSPB8 DNAJA1 TPSAB1 HSPA8 FHL1 TCIM PIP LITAF HSPD1 TNNT1 LTF PCP4 HSPH1 HEBP1 PPP1R3C SDC4 WIF1 CCL2 TACSTD2 FBP1

Down-regulated or lower (34):
ABCB6 ADAM12 BNIP3 BNIP3L C11orf71 C1QTNF3 EGR1 FAS FKBP11 GABRE GPNMB HOXA5 IGF1 IGFBP3 IGHM IGLJ3 IRS2 LEF1 LOX LUM MMP2 MOK OPN3 PRDX2 PRDX4
RARRES2 SERPINB2 SERPINF1 TENM1 THBS2 TIMM8B VAMP1 VCAN YBX3
